# RN-1

Organism: Homo sapiens
Source: Enrichr library LINCS L1000 Chem Pert Consensus Sigs
Set type: genes differentially expressed after treatment with a drug or compound
Resource: https://maayanlab.cloud/sigcom-lincs/#/Download

Up-regulated or higher (249):
ABCG2, ACAA2, ACSF2, ACTA1, ACTC1, ADGRL2, ADGRL4, AGL, AHR, ALDH3A1, ANXA3, AOPEP, APOC3, APOH, APPBP2, AQP3, AREG, ARL4C, ASCC1, ATG3, ATP1A2, ATP1B3, ATP2A2, ATP6V1A, ATP9A,
BASP1, BBOX1, BID, BLNK, BMP7, BPTF, CAMK2N1, CAPG, CAVIN2, CD14, CD79B, CDA, CDC42, CDK8, CEACAM1, CEACAM6, CHEK1, CHI3L1, CKM, CLDN5, CLIC3, CLU, CRABP2, CRCT1, CRNN,
CRYAB, CRYBG1, CSRP3, CTSB, CTSG, CTSV, CTSZ, CYP4B1, DCX, DEFA5, DEFB1, DNAJB1, DSC3, DSG3, DUOX2, E2F2, EDN3, EIF4E2, EOGT, EPHA2, EPHA3, EPS8L2, EREG, F2RL1, FABP5,
FABP7, FAM107A, FBP1, FBXO21, FGFBP1, FGFR3, FSD1, FZD6, GABRP, GAP43, GGH, GNA15, GNAS, GPD1L, GPRC5A, GPX3, GPX7, GRIA2, GRN, GTPBP8, HACD2, HAMP, HBEGF, HGD, HGF,
HOPX, ID1, ID3, ID4, IFT57, IL18, INHBB, KANK1, KCNJ16, KLHDC2, KLHL41, KLK5, KLK7, KRT13, KRT14, KRT15, KRT16, KRT5, KRT6A, KRT6B, KRT81, LCN2, LGALS3, LGR4, LMO2,
LRRN3, LTA4H, LXN, LY6D, LYPD3, MAFB, MALL, MAPK6, MATN2, MICB, MME, MMP10, MMRN1, MPZL2, MRPL57, MRPS16, MT1HL1, MT1X, MTMR1, MYBPC1, MYH10, MYL1, MYL2, MYO1B, MYOF,
MYOT, NEBL, NEDD9, NES, NETO2, NFKBIB, NR4A2, NT5C2, NUP58, NUP85, NXN, PBX1, PCP4, PDIA6, PFKFB3, PGD, PI3, PIM1, PLBD1, PLS3, PPA1, PPP1R16B, PPP2R3B, PRDX1, PRPSAP1,
PTPRE, PTX3, PUF60, RAB5IF, RAPGEF2, RBM34, RHCG, RNASE2, RPRD1A, RYR1, S100A10, S100A14, S100A6, S100A8, S100A9, S100P, SCPEP1, SERPINA3, SERPINB1, SERPINB3, SERPINB5, SERPINB9, SGK1, SIK1, SLC16A4,
SLC2A5, SLC35A5, SLC47A1, SLC6A14, SLC7A1, SLPI, SMAD3, SORT1, SPINK2, SPRR1A, SPRR1B, SPRR3, SSR4, SYNM, TACSTD2, TALDO1, TARBP1, TCL1A, TEK, TEX10, TF, TGM1, TIMM8B, TM4SF1, TMPRSS11E,
TNNC1, TNNC2, TNNI1, TNNI2, TNNT1, TOB1, TOP2B, TPM2, TRIM29, TSPAN5, TTN, TUBA4A, TXNDC9, UPP1, USP6NL, VBP1, VOPP1, ZBED2, ZEB1, ZFP36L2, ZMYM2, ZNF165, ZNF185, ZNF750

Down-regulated or lower (243):
ABCC4, ACSM3, ADH1B, AEBP1, AKT1, ALDH1A2, ANK2, APOL1, AR, ARHGAP32, ASPN, ATP1A1, BAD, BAG2, BCHE, BPHL, BTG1, C1QTNF3, C1R, C1S, C3, CA8, CADPS2, CALD1, CALR,
CAPN2, CCR7, CD164, CD1A, CD34, CD84, CD99, CDC20, CDH11, CDK14, CDK6, CEP170B, CHRNA3, CHST1, CILP, CIRBP, CITED2, CLDN8, CLEC5A, COCH, COL10A1, COL11A1, COL14A1, COL15A1, COL16A1,
COL3A1, COL4A5, COL4A6, COLEC12, COMP, COPS7A, CR2, CTNNB1, CTSK, CXCL12, CXCL8, DAPK1, DAZAP2, DCT, DEGS1, DGLUCY, DHRS2, DIPK1A, DLK1, DNAJA3, DRC9, DTL, EDEM3, EGLN3, EMP3,
ENO2, EPCAM, EPHX1, EPYC, ESRP1, ETNPPL, EVC, EYA1, FADS2, FAP, FAR2, FASN, FBN1, FCGR2B, FGF13, FMO4, FMOD, FN1, FPR3, FUS, FYB1, GANAB, GAS1, GAS6, GATA6,
GDF15, GFPT2, GHR, GK, GLG1, GNA14, GPNMB, GREM1, GUCY1A1, GUCY1B1, HLA-B, HLA-DQA1, HMGCS2, HNRNPL, HOXC10, HOXC6, HS3ST1, HS3ST2, HTR3A, IGF1, IL7, IL7R, ISLR, KCNS3, KDELR1,
KIAA0930, KIT, KMO, LAMA4, LEF1, LPAR1, LUM, MAB21L2, MAF, MAGEA12, MAGEA3, MAGEA6, MCOLN1, MEX3D, MFAP5, MICALL2, MLF2, MLPH, MMP11, MMP19, MTA1, MYH11, NCALD, NCK1, NEO1,
NLRP2, NPL, NR2F2, NSMF, NVL, OLFM1, OTUB1, P2RX4, PAEP, PAK6, PCNA, PDAP1, PDGFRL, PIP, PLA2G7, PLPP1, PMP22, PPIF, PPP3CA, PPP4R3A, PRKCSH, PRPF19, PRPS2, PTGS2, PTK7,
RAB20, RAB31, RAB5C, RAB9A, RAD23B, RAI14, RAMP1, REPS2, RHOB, RHOC, RNASE1, RNF144A, RNF19B, RNPS1, RPS6KA5, SCD5, SEMA3C, SERP1, SERPINF1, SETBP1, SF3A1, SFRP4, SHC1, SHMT2, SHTN1,
SLC25A1, SLC38A6, SLC39A8, SLC44A4, SLC4A4, SLC7A8, SOD2, SPINK1, SSBP3, SSX1, STAR, STEAP1, STK26, SULF1, SYT1, TCEAL9, TFCP2, THBS1, THBS2, TIMM9, TMED9, TMEM134, TMEM158, TMEM63A, TNFAIP6,
TNIK, TOMM34, TOX3, TRAPPC3, TRIB2, TSPAN1, TSPAN8, TWIST1, TXNIP, UBE2S, UBQLN2, VCAM1, WT1, XAF1, ZBTB24, ZNF12, ZNF586, ZNF91
